Organism: Mus musculus
Source: Enrichr library HDSigDB Mouse 2021
Set type: gene signatures collected for Huntington's disease research
Resource: https://www.hdinhd.org/

Genes (200):
Acad12 Actr3b Ago2 Arhgap23 Arhgap5 Atxn2 Bop1 Btbd10 Btf3 Cables2 Camsap3 Carmil3 Caskin1 Cat Cavin2 Cct7 Cdan1 Cdin1 Chd6 Chd8 Clpb Cmtm5 Copa Csnk1a1 Dcaf8
Ddx21 Ddx46 Denr Dhx29 Dhx57 Dld Dnajc10 Dnajc3 Dnmt1 Dock11 Drap1 Dync1li1 Dzip3 Eif5 Eif5b Elavl1 Eps8 Exosc10 Ezr Fam120a Fam193a Farsb Fcho2 Fkbp3 Fmn1
Fry Gabarapl1 Gpalpp1 Grik2 Grk5 Hdac4 Hspa4l Ift172 Ift56 Ift70a2 Ilf2 Ilf3 Ino80 Inpp4a Ints6 Ints7 Iqgap1 Itpr1 Iws1 Kank4 Kansl1 Kcnma1 Kcnt1 Kctd12 Lmtk3
Lrrc8a Lrrc8b Lrrc8c Lsg1 Macroh2a1 Macroh2a2 Map3k5 Mcf2l Mcts1 Mios Mog Mpdz Mrrf Msn Mtif2 Mtmr1 Naa15 Naa35 Naga Nav3 Ndufb6 Nf1 Nf2 Nfrkb Nfx1
Nmt2 Nop16 Nop2 Nptx1 Nptxr Nufip2 Pa2g4 Pcm1 Phf10 Phip Phka1 Phkb Phkg1 Pip5k1c Pitpnm2 Plcb1 Plcb3 Plpp3 Pmch Polr2a Ppm1g Prex2 Prkra Prmt5 Prr12
Prrc2b Psmc3 Psmc6 Rapgef2 Rbm39 Rdx Rnf40 Rnps1 Rpl10-ps3 Rpl21 Rpl3 Rpl31 Rpl4 Rpl7a Rpp30 Rps24 Rps6ka5 Rps6kc1 Rtraf Scn9a Sec13 Sema7a Serpine2 Setd1b Sgpl1
Sh3bp1 Shoc2 Slc25a11 Slit1 Slit2 Smc5 Smchd1 Smg5 Snrpd1 Snx33 Spats2l Spr Spred3 Sptan1 Sptbn1 Stau1 Stau2 Stk24 Strbp Syncrip Syt11 Syt3 Tanc2 Tcerg1 Tcp1
Tex2 Thsd7a Timm13 Tmem121b Top3b Trim56 Trmt1l Ttc7b Tub Ubap2l Ubp1 Ubr4 Usp24 Usp39 Vapa Vcp Washc1 Wdr6 Wdr70 Wrnip1 Ythdc2 Zc3h15 Zfr Zfx Zswim8

Gene set: Hdac4 Interactome In Whole Brain Of Q20 And Q140 HD Mice PMID31040226
Study: PMID:31040226
